Organism: Homo sapiens
Source: Harmonizome dataset Carcinogenome Chemical Perturbation Carcinogenicity Signatures
Set type: small molecule perturbation
Association: gene-small molecule perturbation associations by differential expression of gene following small molecule perturbation
Measurement: gene expression by L1000 assay

Increased expression (46):
AGR2 CXCL2 GPER1 SLC1A4 DYRK3 CDCA4 EVL CEP57 FYN TBX2 COQ8A CTSL CHAC1 CD248 NCK2 RPAIN CXCL3 TPD52L2 CSPG4 ARHGEF2 SKIC8 TMPRSS11E RCOR1 FBXO11 ADGRG6
DLL3 DHRS2 PLS1 POLD4 SLC35F5 CADM1 GCNT3 ENDOD1 CDA RPN1 PDIA5 ITIH5 PSMC6 UBR7 CLIP3 HERPUD1 FGD1 COL5A3 TENM1 POLE2 CHN1

Decreased expression (61):
CDC20, CCNB2, MSMO1, CD320, RNF167, DYNLT3, NT5DC2, LAP3, KIF14, DCK, PPIC, CEBPD, S100A8, CDKN1B, KIF20A, AMDHD2, RGS2, RPS6KA1, PFN1, ANXA2, SESN1, TLE1, EXOSC4, CIAPIN1, RPA3,
UBE2C, TARBP1, CDK4, EPHB4, HOXB3, SPRED2, TCF15, CLSTN3, P4HTM, HMGCS1, PRSS23, YME1L1, FAM3C, CHPF, ARVCF, ARMC7, FOS, LIPG, ZFP36L2, SLC46A3, GDF2, HDAC2, CTSW, TSEN2, SPTBN2,
GADD45B, GSDMD, SNAPC2, TROAP, HOMER3, KIF1A, KLHDC4, PLEKHJ1, ETV7, TPPP, ZBTB5

Set: CRCGN016_MCF10A.WT.HP_24H:E05
diphenyl-p-phenylenediamine 33.49 um perturbation at 24 h in MCF10A.WT.HP (Carcinogenome)
